Organism: Homo sapiens
Source: Enrichr library LINCS L1000 Chem Pert
Set type: genes differentially expressed after treatment with a drug or compound
Resource: https://clue.io/

Up-regulated or higher (61):
DVL1 RETREG2 ENSA C2CD5 DICER1 PHGDH IL16 TPM1 CCL25 PTK2B MELK QPCT APEH AURKA ATP6V0C EPOR EPN2 CNTN1 SMG7-AS1 EHD2 ATP11B AKAP8L UBE3B ADGRB1 ABCC2
CHST5 PTMA ZXDC RBM15B GADD45A AKAP13 ESR1 CDHR1 SMARCD2 CASP8 AK2 HSPH1 FRS3 CENPN IGHM ZXDB IGFBP1 AMZ2 JUN DECR1 BAHD1 LILRA6 ASRGL1 C5 ZNF586
ZBTB3 BAG3 BSPRY RPA2 NREP HSP90B1 MNAT1 ABCA1 DPF2 DHX38 PSMA7

Down-regulated or lower (63):
- ABLIM1 (actin binding LIM protein 1)
- AKAP13 (A-kinase anchoring protein 13)
- AOX1 (aldehyde oxidase 1)
- AP1M2 (adaptor related protein complex 1 subunit mu 2)
- AQP1 (aquaporin 1 (Colton blood group))
- ARID5B (AT-rich interaction domain 5B)
- ASF1B (anti-silencing function 1B histone chaperone)
- ATP2B3 (ATPase plasma membrane Ca2+ transporting 3)
- ATP2C1 (ATPase secretory pathway Ca2+ transporting 1)
- ATP5F1D (ATP synthase F1 subunit delta)
- ATXN10 (ataxin 10)
- ATXN2L (ataxin 2 like)
- BCLAF1 (BCL2 associated transcription factor 1)
- BZW1 (basic leucine zipper and W2 domains 1)
- CACNA1I (calcium voltage-gated channel subunit alpha1 I)
- CARMIL1 (capping protein regulator and myosin 1 linker 1)
- CENPS (centromere protein S)
- CERS4 (ceramide synthase 4)
- CHMP1B (charged multivesicular body protein 1B)
- CIB2 (calcium and integrin binding family member 2)
- CLDN7 (claudin 7)
- CLEC7A (C-type lectin domain containing 7A)
- CNPY2 (canopy FGF signaling regulator 2)
- COL2A1 (collagen type II alpha 1 chain)
- COPS7B (COP9 signalosome subunit 7B)
- CTDP1 (CTD phosphatase 1)
- CTTN (cortactin)
- DKK3 (dickkopf Wnt signaling pathway inhibitor 3)
- DNAH6 (dynein axonemal heavy chain 6)
- DPYD (dihydropyrimidine dehydrogenase)
- DRAM1 (DNA damage regulated autophagy modulator 1)
- EIF5A (eukaryotic translation initiation factor 5A)
- ENOSF1 (enolase superfamily member 1)
- EXOG (exo/endonuclease G)
- FAM149B1 (family with sequence similarity 149 member B1)
- FAM153A (family with sequence similarity 153 member A)
- GRN (granulin precursor)
- GTF2E2 (general transcription factor IIE subunit 2)
- HCN2 (hyperpolarization activated cyclic nucleotide gated potassium and sodium channel 2)
- HOMER2 (homer scaffold protein 2)
- ITFG1 (integrin alpha FG-GAP repeat containing 1)
- KNOP1 (lysine rich nucleolar protein 1)
- LAMB4 (laminin subunit beta 4)
- LDAH (lipid droplet associated hydrolase)
- LILRB3 (leukocyte immunoglobulin like receptor B3)
- MAPKAPK2 (MAPK activated protein kinase 2)
- MTCL1 (microtubule crosslinking factor 1)
- NALF2 (NALCN channel auxiliary factor 2)
- NIPSNAP1 (nipsnap homolog 1)
- NOSIP (nitric oxide synthase interacting protein)
- NUDT21 (nudix hydrolase 21)
- PIH1D1 (PIH1 domain containing 1)
- PSMD9 (proteasome 26S subunit, non-ATPase 9)
- RAB3GAP2 (RAB3 GTPase activating non-catalytic protein subunit 2)
- RECK (reversion inducing cysteine rich protein with kazal motifs)
- RNH1 (ribonuclease/angiogenin inhibitor 1)
- SH3BP5 (SH3 domain binding protein 5)
- SMNDC1 (survival motor neuron domain containing 1)
- SPAG7 (sperm associated antigen 7)
- SYK (spleen associated tyrosine kinase)
- TP53BP1 (tumor protein p53 binding protein 1)
- XBP1 (X-box binding protein 1)
- ZNF148 (zinc finger protein 148)

Gene list: CPC004 HA1E 6H-geldanamycin-10.0
